# Markers Of Raphe Nuclei Of Medulla In Myelencephalon PMID22996553

Organism: Mus musculus
Source: Enrichr library HDSigDB Mouse 2021
Set type: gene signatures collected for Huntington's disease research
Resource: https://www.hdinhd.org/

Genes (59):
- Adra1b (adrenergic receptor, alpha 1b)
- Amigo2 (adhesion molecule with Ig like domain 2)
- Cadps2 (Ca2+-dependent activator protein for secretion 2)
- Camk1g (calcium/calmodulin-dependent protein kinase I gamma)
- Cartpt (CART prepropeptide)
- Cited1 (Cbp/p300-interacting transactivator with Glu/Asp-rich carboxy-terminal domain 1)
- Clec18a (C-type lectin domain family 18, member A)
- Cnn1 (calponin 1)
- Col5a2 (collagen, type V, alpha 2)
- Dapl1 (death associated protein-like 1)
- Ddc (dopa decarboxylase)
- Dhrs2 (dehydrogenase/reductase member 2)
- Dlk1 (delta like non-canonical Notch ligand 1)
- Dnajc12 (DnaJ heat shock protein family (Hsp40) member C12)
- Fev (FEV transcription factor, ETS family member)
- Fndc9 (fibronectin type III domain containing 9)
- Gabre (gamma-aminobutyric acid (GABA) A receptor, subunit epsilon)
- Gabrq (gamma-aminobutyric acid type A receptor subunit theta)
- Gap43 (growth associated protein 43)
- Gata2 (GATA binding protein 2)
- Gata3 (GATA binding protein 3)
- Gch1 (GTP cyclohydrolase 1)
- Gchfr (GTP cyclohydrolase I feedback regulator)
- Glra2 (glycine receptor, alpha 2 subunit)
- Gng2 (guanine nucleotide binding protein (G protein), gamma 2)
- Gpx3 (glutathione peroxidase 3)
- Hs3st2 (heparan sulfate (glucosamine) 3-O-sulfotransferase 2)
- Htr1a (5-hydroxytryptamine (serotonin) receptor 1A)
- Htr1d (5-hydroxytryptamine (serotonin) receptor 1D)
- Klb (klotho beta)
- Krt19 (keratin 19)
- Maob (monoamine oxidase B)
- Myo5b (myosin VB)
- Ncald (neurocalcin delta)
- Ndnf (neuron-derived neurotrophic factor)
- Necab2 (N-terminal EF-hand calcium binding protein 2)
- Ngb (neuroglobin)
- Nkx6-1 (NK6 homeobox 1)
- Npnt (nephronectin)
- Odaph (odontogenesis associated phosphoprotein)
- Pcdhac2 (protocadherin alpha subfamily C, 2)
- Peg10 (paternally expressed 10)
- Prss12 (serine protease 12 neurotrypsin (motopsin))
- Rimbp2 (RIMS binding protein 2)
- Samd11 (sterile alpha motif domain containing 11)
- Samd3 (sterile alpha motif domain containing 3)
- Scn9a (sodium channel, voltage-gated, type IX, alpha)
- Shox2 (SHOX homeobox 2)
- Slc18a2 (solute carrier family 18 (vesicular monoamine), member 2)
- Slc6a4 (solute carrier family 6 (neurotransmitter transporter, serotonin), member 4)
- Sorcs1 (sortilin-related VPS10 domain containing receptor 1)
- Sytl5 (synaptotagmin-like 5)
- Tac1 (tachykinin 1)
- Tacr3 (tachykinin receptor 3)
- Tph2 (tryptophan hydroxylase 2)
- Trh (thyrotropin releasing hormone)
- Vat1 (vesicle amine transport 1)
- Wnt2 (WNT family member 2)
- Zcchc12 (zinc finger, CCHC domain containing 12)

Study: PMID:22996553
